CPC014 HCC515 6H-BRD-A52193669-10.0
Homo sapiens, Enrichr library LINCS L1000 Chem Pert

Set type: genes differentially expressed after treatment with a drug or compound
Resource: https://clue.io/

Up-regulated or higher (60):
ACTB AKAP13 ANKRD36BP2 AP2S1 ARHGAP33 ARIH1 ARL6IP1 ATP2B3 AURKA BSPRY C11orf71 C5 CCDC59 CCKBR CD44 CENPC CEP104 COL11A2 CORO1A CYP2A7P1 DGCR11 DICER1 DYNC1LI1 ELF5 EML3
EOLA1 G6PC2 H2BC8 HFE HNF4G HNRNPA3 HOMER2 HSP90B1 HSPH1 HUS1 IFI44L IGHM INF2 ISOC1 MELK MPP3 NOX4 NPHP4 NREP PAIP1 PHGDH PLXNB2 PRCP PRDM2 PRPF4
PTK2B PTMA RASGRP2 RFX5 SPTAN1 UBE2C UBE3B UTP14A ZNF287 ZNF586

Down-regulated or lower (87):
GPAA1, HLA-DRB6, CAPG, ZNHIT2, ATF4, EMC7, NPAT, EEF1G, GFI1B, FXR1, ANK2, SYNE2, DAXX, EHD1, CALU, APMAP, ARHGAP15, CARMIL1, KRT8P12, WDR26, ASMT, TFDP1, EIF3M, ATP2B1, BCAP29,
SMNDC1, FAM234B, AKR1C1, CTAG2, ERLIN1, AP1S1, AQP1, SGF29, CCDC33, BTF3P11, PDE4DIP, IL15, CA4, FPGS, SEC63, PIGH, ENDOU, IL16, GNL3L, WASHC3, MBNL1, ARHGAP26, EPB41L1, ITCH, NALF2,
MRPS2, CDC14B, ADAR, ADAMTS7, APOA1, AP1S2, LRIT1, PHKB, DOCK6, ATXN2L, BCR, AHNAK, PPAT, HNRNPL, PPP1R15A, CENPN, AFF3, ELF4, NRF1, SATB1, CLDN7, CIB2, ADI1, CACNA1I, ENPP1,
DKK3, IPO9, RPN1, LRRC15, ARID5B, EFNA4, ALPL, CYP2A7, PGAP4, ACRV1, ADH5, ATP6V1C1
